GPR37 knockdown 96h HA1E
Homo sapiens, Enrichr library L1000 Kinase and GPCR Perturbations

Set type: genes differentially expressed after knockdown, knockout, mutation or overexpression of the named gene
Resource: https://clue.io/

Up-regulated or higher (300):
ABCD1, ABI2, ABT1, ACAD10, ACTL6B, ADAM18, ADAMTSL4, ADCY2, ADNP2, ADORA3, AFDN-DT, ANKRD26, ANKRD34C, AP1G1, ARSA, ATP4A, ATP6V0A4, AVPR1B, B3GALT4, B3GNT3, BCAP29, BICRA, BMAL1, BRAF, BRD3OS,
BUB1B, C12orf43, C3orf18, CACNA1D, CACNG5, CATSPERG, CCDC186, CCDC33, CCL16, CD55, CDH8, CDIPT, CHD2, CHRM2, CHST4, CLDN14, CLEC3B, CLUHP3, CNTN6, COL11A2, COL19A1, COMT, COQ8B, COX4I1, CTDSPL,
CYBC1, CYP2A7P1, DAB1, DBT, DCHS1, DCTN6, DHX8, DKKL1, DNAI1, DNAJA3, DRICH1, DSTYK, DUS4L, DUSP2, DYNC2I1, EDA2R, EMC3, EMX1, EXOSC5, FAIM2, FAM110B, FAM124B, FAM174C, FBXW12, FGGY,
FLJ20712, FMO5, FOXH1, FRAT2, FSCN2, G6PC2, GABRR1, GCKR, GGT5, GHRHR, GRIA1, GRIK3, GRK4, GUCY2F, H4C7, HAAO, HADHB, HBE1, HCG9, HEMK1, HMGN5, HNF4G, HRK, HSPA6, HTR7,
IDH1, IFNA10, IFNW1, ITGB1, ITGB3, KCNB1, KCND2, KCNV1, KDM5A, KIAA0894, KLF12, KLHL22, KXD1, LAMTOR2, LATS1, LENEP, LHCGR, LINC00588, LOC100130741, LOC729164, LRRC1, LRRC3, LYRM9, LYZL6, MAFK,
MAGEC3, MAPKAPK5-AS1, MBNL2, MCF2, MED9, MEGF6, MFAP3L, MFSD11, MGAT3, MIA2, MIP, MMACHC, MRE11, MRM1, MRM3, MRPL28, MRPL34, MTHFSD, MTMR12, MTNR1A, MYCT1, N4BP2L2-IT2, NFS1, NR4A1, NR6A1,
NRL, NUDT13, OCLM, OR2B6, OR2C1, OR2F1, ORAI3, OTOF, OXT, PAFAH2, PAQR4, PAQR5, PAX4, PCDHGA8, PDE4C, PDPR, PEX1, PEX19, PHC3, PHLDA3, PHTF2, PIEZO1, PIK3R2, PIN4, PIWIL2,
PJA1, PLA2G5, PLAAT2, POLR1B, PPARA, PPIAL4A, PPP1R37, PPP6R2, PRAMEF10, PRDX2, PRKAB2, PRKAG2, PRPF18, PRPF40A, PRR15L, PTPRB, PTPRC, PTPRF, PWP1, RABEP2, RANBP1, RASAL1, RGS12, RGS9, RINT1,
RNASEH2B, RNF187, RNF19B, RNF32, RNF6, RNFT1, RPE65, RPP40, RPS14, RPS6KA3, RREB1, RRP12, RSRC2, SCN3B, SGCG, SH2D3C, SHANK1, SIAH1, SLC12A4, SLC14A2, SLC17A5, SLC19A4P, SLC27A3, SLC2A10, SLC34A1,
SLC35A1, SLC38A10, SLC49A3, SLC5A4, SLC5A7, SLC66A3, SLITRK2, SMNDC1, SMR3B, SPAG11A, SPART, SPATA7, SPO11, SPTBN4, SUCLG1, SUGP1, SUPT5H, SYN3, TAB1, TAPT1, TBC1D8B, TBR1, TBX10, TBX6, TCP11,
TECPR2, TEX28, TIMM22, TLR4, TMEM143, TMEM212, TMEM248, TMEM94, TMLHE, TNFSF18, TOX, TOX4, TRAF1, TRDMT1, TRIM2, TTC17, TUB, TUBBP5, TWF1, UBQLN4, VAC14, VAV2, VPS45, WAPL, WNT16,
XCR1, YTHDF1, ZBTB6, ZC3H7B, ZFAND6, ZFPL1, ZFR, ZFTRAF1, ZKSCAN8, ZMYM2, ZMYND8, ZNF12, ZNF14, ZNF175, ZNF200, ZNF222, ZNF407, ZNF611, ZNF701, ZNF771, ZNF79, ZNF862, ZNRF4, ZSCAN2, ZZZ3

Down-regulated or lower (300):
RNF144A, CTDNEP1, NPPB, NAT8, SH3TC2, MCM3, FTCD, BMP1, ELP3, MAGEL2, RPL37, WDR4, ZBTB7C, TUBB6, POU6F1, ABTB2, RC3H2, C13ORF41, MEFV, PFDN1, ZWINT, F2RL1, SPAG9, SLC22A17, CDKN2AIP,
CCDC198, PHACTR4, KCNQ3, MCPH1, CPNE6, FASTKD2, MAST2, METTL8, LINC03124, DDX17, FMO6P, WASHC4, PUM2, LARGE1, NBAS, ZDHHC14, MSRA, CAD, KLHL20, TYRO3, CDK13, TMEM144, CSTF1, HLA-DOA, TNS1,
ERGIC2, CRYGB, TUBB3, STX11, OLFML2B, LSM14A, TMSB15B, SKIC8, RWDD2B, CNTN2, DOP1B, UBE4A, UBE2I, KDSR, SNRPA, TTLL3, SZRD1, EFS, CNOT1, MKRN2, HUWE1, ISLR, TNFSF10, PCBP4, FGFR4,
AVEN, CRABP2, HYAL3, CPS1, SPAG5, TRMT5, EYA4, SYNGR3, KIDINS220, DMAC2, PPARD, ARRB2, HMGB1, SCAMP2, FMO1, C8A, RBMX, RXYLT1, LOC646934, FKRP, SPTBN1, POU3F2, RGSL1, SEC61A2, KHK,
TMEM43, SECISBP2L, EXOC6B, VCP, ARHGAP5, IGF1R, ALK, RUNX2, FKBP10, ZNF460, EMC7, COX16, PLK1, PPP1CA, TMEM176B, OVOL1, MAP2K2, POLR1E, SLC20A2, HNRNPM, SEPTIN11, KCNJ12, NOL8, DHFR, PRR3,
TIA1, WDR82, SLC9A7, RNF111, TBCB, GABRR2, BTN1A1, CRYGD, FBL, TMA16, PRPH2, DDX23, PDE6A, RBPJ, SLIT3, PEG10, SAE1, SCGB1D1, COQ3, RIPOR2, RSU1, LRP8, NFKB1, FOXRED2, ZNF362,
RXRA, CENPC, IL23A, SLC2A4, RECK, GMEB1, PITRM1, TCERG1, PLSCR3, CAP1, CFAP74, FKBP4, RHOBTB3, CEMP1, UBE2D3, DNM3, JAK1, NABP2, RNF40, TUBA4A, ADAMTS6, UTRN, PTMA, TPM1, ACE2,
CACNA1B, ADM2, TNS2, PIGO, SRBD1, NELFA, SNX17, ANAPC1, LETM1, BLTP2, URB2, GTF3C2, MAGED2, PPRC1, GTF2A2, TAF1D, REN, NRIP2, NSMAF, RPL14, NUP85, EDAR, MMP11, RIF1, CUTC,
EEF1AKMT2, FMO2, LMTK2, RAB22A, SAFB, PPARG, CD8B, PARD3, PEX6, BMERB1, IFNA7, NOX5, MTDH, FLNC, MYL7, NRF1, DDX28, ST7L, PCSK7, EXOSC7, CCN2, FASLG, KHSRP, CLSTN1, KHDRBS1,
BCL2, ALG8, E2F8, CNTNAP1, CEACAM3, FZD8, ECE2, DPY19L1, GALNT2, RRAD, CREBBP, ZNF528, SLC67A2, TNFRSF11B, MIA2, KAT6A, AMBRA1, VAMP7, LILRA1, TMPRSS4, MAP3K9, RBM42, ZNF24, PIK3R5, ENDOU,
RPN1, SVEP1, MRPS30, EZH2, UQCRC1, PEPD, GLS, KIF13B, NOL10, STMN1, SRP72, PDS5A, COQ2, MPIG6B, KLHL23, PIMREG, ADAM12, NEIL3, LDHC, TXNRD1, ROR1, RTN4, PODXL2, MEOX1, SERPINA4,
HNRNPU, PRKAG1, ACTR2, TTC28, S100PBP, SLC38A12, HDGF, SMARCC1, DOCK10, CUBN, GEMIN4, RND3, SLC22A8, PA2G4, RTCA, HJURP, CDK5R1, BLMH, STX17, PUS1, PCNA, PPM1G, GRK2, CASKIN2, WASF2
